Set: GPR150 knockdown 96h HCC515
Species: Homo sapiens
Database: Enrichr library L1000 Kinase and GPCR Perturbations
Set type: genes differentially expressed after knockdown, knockout, mutation or overexpression of the named gene
Resource: https://clue.io/

Up-regulated or higher (300):
SEC14L2 ZNF221 GRIN2B RNF123 RIT1 RPA1 CDH2 HIF1AN GFRA4 HBS1L LOC100506571 CLDN16 MALT1 CYP2A7P1 RRP12 DHX29 TBC1D30 SPAG4 CCDC9 TAT RPL15 FECH ABCB11 ST13 PNLIPRP1
ZFY ULK4 NCOA3 DNM1 RPL10L FAN1 RNPEPL1 OR2B6 BTN3A2 ASAP1-IT1 PSMD9 KRT33A DDIT4 RHOT1 COQ8A CLASP2 RPS27 RNF5 PHF8 RPS12 B3GALT4 PRKCH ERCC4 SLC35F6 BIN3-IT1
PAX4 TMCO6 DNAH7 ACTB CIRSR TBX21 RBM5 TACC1 ZNF506 MAGEA10 ZNF197 RFX2 ACIN1 ENTPD3 PRF1 RELA RPS17 PRC1 RRAS2 IQCK EVC CASZ1 TERF2 PPP3R1 ABCC3
FKSG49 TOPORS RPL37 MCMBP RIN3 SPTBN5 RHOQ HMG20B CPT1A TRIP13 PARP3 RFX5 TBCC SLCO1A2 STXBP1 RACK1 BIRC3 ZNF205-AS1 RPL30 DIDO1 STATH MDK RAB27A DUSP10 SCTR
MKRN2 KRT38 REG1CP FANCA C3orf18 DVL3 RPS24 SGCB TIAM1 PTGES2 MRPL20 MICB TJP1 BEAN1 SCYL3 NME5 WDR5B GUCA1B NAB1 RPL19 CMAHP RAD9A SLC49A3 PABPC1 SEMA3D
DLX6 NAT1 TDP1 SLC1A5 RIC8B RBM22 RPL24 SLC6A6 FBXL8 PASK TBL3 AMHR2 SH2B1 HSD3B1 SDR39U1 PNLIP OR7A17 TNFRSF14 TAF6 P4HTM FAM114A2 RAB3D XPA CNTLN MATR3
IKZF2 PCNX4 MMP3 SPATA6 BTN3A1 ZNF335 ZMYM1 ATP8B2 POU2F2 ACRV1 AP2B1 ARHGEF17 CDKL5 IRF2 ANKHD1 IGHMBP2 ZNF507 PEAK1 RPS4X FAM193B BDKRB2 CRIP1 TCF20 TRMO SBNO1
KCNK1 RPL21 TMEM186 LSG1 TMEM134 SORBS2 NOL12 AFF3 SYNGR3 SLC67A1-AS DOCK5 LOC339290 PEX3 USP33 TUBGCP2 ACSL1 QSER1 SSTR5 TEX13A LIMD1 BMP10 SRC NOP2 FLT3LG CYP2B7P
SCARB1 UTRN LSR IL6ST NGFR UBL3 TSC22D2 ARHGEF10L STIL DNAI4 KAT5 ZFTA PSPC1 CASC3 RPL3 CYP2C8 BLVRA CHRNA2 SEMA4A SRGAP2 DDX60 SORBS3 STMN3 CRHR1 HTR5A
CTDNEP1 PYCR3 RC3H2 HS3ST1 CCDC93 USP7 ARF6 GGA2 SERPINB10 TRIM28 KCNIP2 H3C6 SLC16A7 EIF5B UBC LUZP2 KCNAB3 RARA IFNA21 RBM3 REST KTN1 SLC25A17 ANKMY1 UCHL1
NXPH4 LDAF1 PSG7 ALX1 SUPT6H TAAR3P ASXL1 FBXO41 CEP72 CIITA CNTNAP1 MARCHF8 THOC2 YAF2 POLR1HASP NEUROG1 LILRP2 RPS13 LOC79015 PAK4 IFT56 GAPDH SUN1 NELFA EEF2
PSG4 MX2 COPS7A GJD2 POLG LOC646934 OR7E24 HOOK2 CALM2 SLC44A4 TAP2 AKAP17A FBXW10B NALF2 GIP CASP2 RPS29 STAM2 RARB KBTBD11 KRT35 MECOM CDCA4 PURA CLDN4

Down-regulated or lower (300):
RAPGEF2 PAIP1 C1QB RPS3A TRIM10 CWH43 MT4 RASGRF1 ALDH5A1 NCAPG VCX2 ALPI MRPL13 TMEM267 FAM120C CCDC15 ABCA11P TRMT1 KHDRBS2 GJA1 TCFL5 PCDHA5 CLTCL1 LOC441601 PPIE
RBP3 IFT74 TRIL TBC1D29P CFAP410 EPCIP NDUFAF7 GNAT1 SLC8A1 F2RL2 NT5E HTR2A TRMT61B SLC17A5 H4C2 SQSTM1 IL37 LINC01565 HOXA3 G6PC1 CEACAM21 CSRP1 KIAA0408 KCNA6 ACSBG2
KCNJ9 SLC25A42 SWAP70 GRIN2C MED16 REEP2 NYX GPR3 VAV2 THAP9 CHML CDHR2 ADAM20 IGHA1 MEST UCP3 GLG1 GLRA2 MAS1 CTNS KIF17 KCNN3 ZER1 SIRT4 ITSN2
SKP2 ZSCAN9 CTNND2 BLCAP SAMD4B HRH3 PGK2 GP6 METTL8 ASIP PUS7L GRAP MAST1 CEND1 OSM KIFAP3 BRD7P3 RBMS1 ZBTB7B HOXC8 IRGC KCND1 GLMN GSG1 METTL2B
GRIN1 DYNC1LI2 ARFRP1 NEU2 SEMA4F MEP1A EIF5A2 HIF3A LOC100507284 LDHAL6B HTRA2 NECTIN1 SLC38A1 PRDM13 TET3 GNL3LP1 SCN4A CXCR6 MYH6 NDUFS6 PTPN22 OTUD7B PIGN NIT1 SEMA7A
SUPT7L BMP8A MMP25 SHH CEP57 FOXN1 LDB3 PSMC5 DHX34 PHKG1 PPP2R5A SPHK1 WNT8B H4C7 LOC145678 ACTL7B ADM2 FARS2 NECTIN3 GNAI3 NKG7 SNX5 TARS2 ADRA1D MAP6D1
LFNG LUZP1 ACTL7A ZFP36L2 SCG2 PCDHA10 LAIR2 PHF20 C14ORF56 RIN1 PPP1R16B KLK15 DAPK2 MAP3K5 ZKSCAN4 GRM3 LOC157562 CROCCP3 FGF21 GLP2R GOLT1B GML SCARB2 SOCS3 PAWR
SNAI2 ANGPTL8 GJB4 GP9 NEK3 GAL3ST4 PRM1 CD58 SNAPC2 PLEKHM1 HAO2 OPRL1 CCDC82 ATP6V1H NR1H3 LTC4S HUWE1 PRMT8 E2F4 TRAV8-3 CDK5RAP1 ABCD2 TBKBP1 ZNF771 SPMAP2
GRAMD2B RASSF8 GNA15 CALML3 KCNQ1DN RSPH6A UBE2J1 TENT4A NRTN DLG2 CMKLR2 BOK PDE1B PRMT3 EIF2D DENND2A DUX4L8 FOXL1 TBX10 SMAD4 NPL DGKE FEZF2 RNASEH2A XDH
GFRA2 POFUT2 MTMR8 SLC2A11 HTR1A VSX1 LAIR1 SPAM1 NAA10 TOPBP1 CNGA1 UBE3B VGF SLC28A2 CISD1 ZIC4 SEPTIN4 HBEGF GIMAP6 TMEM268 GDAP2 STN1 CACFD1 MTNR1B AKAP4
SCAND2P PCDHB6 PITX3 RGS14 SESN1 RAX OLFML2B SLC26A1 HUS1 RAP1GAP2 ZNF248 FDPS KRT23 EXTL1 TSSK2 PPP1R12B LOC100131298 IGKV1D-8 KCNQ4 PDE8A HOXA6 SMURF1 PNPLA2 UBQLN3 HEATR6
CPLX2 DDX31 TRPM6 H3C1 LMX1B TPSD1 TRPC4 BAK1 PHF3 SHCBP1L LOC100130741 ZMYM6 ASCL3 NDUFA8 HTR4 PTK6 TMEM151B PFKFB2 DDX25 HOXD12 HDAC11 LGALS4 RNF186 THSD7A RORC
